Organism: Mus musculus
Source: Enrichr library RNAseq Automatic GEO Signatures Mouse
Set type: genes differentially expressed between conditions of a GEO RNA-seq study

Up-regulated or higher (250):
Abcc5, Abr, Adamts16, Adamts1, Adamts9, Adgrg1, Adgrg6, Aif1l, Amotl1, Ankrd1, Ano6, Ano9, Anxa13, Aqp5, Arhgef28, Arhgef38, Armcx2, Arnt2, Arrb1, Arvcf, Atp8b2, BC016579, BC034090, Bcam, Bcl2,
Bdkrb2, Bicdl2, Brsk1, Capn6, Cbx6, Ccdc198, Ccdc80, Ccdc92, Cd14, Cdh6, Cdkn1a, Chrnb1, Chst8, Chst9, Ckmt1, Clcf1, Cldn7, Cldn8, Clic6, Cmtm3, Cnksr1, Col14a1, Col1a1, Col1a2, Col28a1,
Col3a1, Col4a6, Col5a2, Csrp1, Cttnbp2, Cx3cl1, Cx3cr1, Cxcl2, Cyp2s1, D630003M21Rik, Dcdc2a, Ddit4l, Dnah2, Dpysl4, Dtna, Dzip1l, Efs, Ehf, Eif5a2, Elf4, Eln, Eml1, Emp1, Epb41l1, Erbb2,
Erich5, Esrp1, Etl4, Fam13c, Fbln2, Fbn1, Fermt1, Fgd3, Fhl1, Fhl2, Filip1l, Fkbp10, Flna, Flnc, Foxj1, Frem2, Frmd6, Fstl4, Fut2, Fxyd3, Fzd2, Gabrp, Galnt3, Gdf2, Glipr2,
Glis2, Gm16011, Gm5406, Gpm6a, Gpm6b, Gpr63, Gramd1b, Grhl2, Gucy1b1, Hbegf, Hdac7, Heph, Hs3st1, Igf1r, Igfbp7, Ildr1, Iqgap1, Itga3, Itgb4, Itgb8, Itpkb, Kcnn4, Kif12, Kif27, Kirrel1,
Klf5, Klf6, Krt19, Lamb1, Lamb2, Lamc2, Lamc3, LHFP, Lmcd1, Lox, Loxl2, Lrrn1, Ltbp3, Ltbp4, Ltf, Mal, Mapk8ip1, Marcks, Marcksl1, Megf6, Mex3a, Mfge8, Msi1, Msmp, Mtcl1,
Mtss2, Myo5c, Myof, Nav1, Neurl3, Niban1, Nipal2, Nlgn2, Olfml2a, Ovol2, Pak6, Palm, Pam, Pamr1, Parm1, Pcdhgb1, Pcdhgc3, Pdgfb, Pdgfd, Pdgfra, Pdgfrb, Pfkp, Phactr2, Pitpnm3, Pkhd1,
Pkm, Pla2g5, Plat, Pnck, Pnma8b, Pof1b, Ppp1r26, Ppp1r36, Ptpn13, Ptpn14, Ptprs, Pxdn, Pmp22, Rab27b, Rarg, Rasal1, Rasef, Rassf10, Rassf9, Rhbdf1, Rhbdl3, Robo2, S100a6, Sack1b, Scara3,
Scd2, Scn7a, Sema3f, Sema4d, Sema5a, Sema7a, Septin8, Sestd1, Sfxn3, Sh3bp4, Sh3pxd2b, Slc25a36, Slc43a2, Slc43a3, Slc4a3, Slc5a1, Slc9a5, Slco3a1, Slco4c1, Sox4, Sparc, Sparcl1, Spint1, Spry1, Spry2,
Syt7, Sytl2, Tagln2, Tcaf1, Tenm4, Thsd4, Timp2, Timp3, Tm4sf1, Tmc4, Tmeff1, Tmod1, Tmsb4x, Tnk1, Trim36, Trim50, Ttll10, Ugt8a, Vcam1, Veph1, Vim, Wls, Wnk2, Zbtb47, Zfp239

Down-regulated or lower (250):
Ces3b, Sc5d, Pglyrp2, Serpina3m, Gpld1, Ube2l6, A1cf, Pafah2, Erg28, Apoc2l, Chn2, S1pr5, Stard5, Reps2, Ankrd33b, Cyp2d40, Atg5, Wdr81, Ces1f, Inhca, Tm7sf2, Tlcd2, Crebl2, Fads6, Slc60a2a,
Nadk2, Tspan12, Shld2, Ugt3a2, Adra1b, Tgds, Shpk, Mmp19, Cutal, Sec23a, Paox, Amy1, Wbp1l, Pfkfb1, Sult5a1, Iigp1, Gcat, Spryd4, Serpina1d, Rarres1, Bco2, Akr1c14, Cpox, Lrrc28, Cyp1a2,
Dhfr, Cyp27a1, Angptl3, Pank1, Gltpd2, Zdhhc9, Ugt1a9, Aqp11, Rassf8, Pdk2, Dnajc22, Sult1b1, Slc25a16, Iqgap2, Gfm2, Ttyh2, Akr1c12, Srr, Dock8, Mpzl2, Mia2, Tor1aip2, Leap2, Pex14, C130074G19Rik,
Slco2b1, Slc25a13, Akr1c13, Anks4b, Upb1, Slc19a2, Hsd3b2, Pla2g12b, Plbd1, Idh1, Capza1-ps1, Kmo, Gnpnat1, Slc43a1, Zcchc24, Pcmtd1, Ap3m1, Ttc7, Bnip3, Gbe1, Pcsk9, Spata2l, Ugp2, Mpv17l, F11,
Gnat1, Cyp8b1, Srd5a1, Aars1, Cyp2j5, Coasy, Smoc1, Apol9a, Sh3bgrl2, C1rl, Ces2a, Mtfr1, Ugt3a1, Pon3, Depdc7, Agl, Mtarc1, Acadsb, Pdzk1, Mup15, Dennd4a, Klf15, Urad, Slc46a1, Adtrp,
Osbpl1a, Xkr9, AI182371, Lrpprc, Sec14l4, Plcxd2, Gpr146, Slco1b2, Nudt12, Tex2, Dcun1d4, Mfsd1, Bcar3, Aldh8a1, Thnsl2, Bhmt2, Echdc1, Ido2, Atp8b1, Eva1a, Hibch, Scrn3, Scly, Thrb, Ugt2a3,
Mlycd, Acp5, Slc31a1, Tent5c, Mocos, Lrrc3, Zdhhc6, Baat, Hmbs, Gucd1, Tmem97, Slc20a2, Ggcx, Rtp3, Daglb, Ccl9, Apol7e, Cyp2c29, Acy3, Prkar2a, Lrrc24, Pid1, Kcnn2, Ptgr3, Ctsh,
Sdr42e1, Pcca, Gpr155, Mttp, Fgf1, Pcdh1, Abcb11, Galm, Entpd5, Tmem205, Phaf1, Sar1b, Erlin1, Acsm1, Golim4, Slc10a5, Thrsp, Zfp874a, Fdx1, Dap, Pex13, Ttc23, Tfpi2, Lman1, Sgk2,
Man1a, F9, Slc23a1, Nmrk1, Hsd17b2, Pcsk6, Rapgef4, Pygl, Hgfac, Epb41l4b, Mief2, Lmbrd2, Mup16, Cebpa, Apom, Hsd17b7, Hacd2, Slc22a30, Lactb2, BC025446, Derl2, Dtx3l, Ggt6, Stard4, Ugt2b34,
Prr16, Cyp2c70, Dhdh, Ceacam1, Ctdsp2-ps, Cfhr1, Abca6, Acsm5, Ces1b, Rtn4ip1, Slc35d1, Pcbd1, Glyctk, Aspa, Cldn1, Atg9a, Arhgap42, AU022252, Syvn1, Cyp2a12, Dmgdh, Slc10a1, Abcb6, Dera, Iah1

Set: Rna Sequencing Hepatocytes Dr-Derived GSE114436 2
Study: GSE114436
